# STK26

Organism: Homo sapiens
Source: CM4AI KOLF21J CRISPRi Gene Perturbation Atlas, Harmonizome

Up-regulated genes (197):
DIPK2B, APOA2, COL5A3, SLC1A7, NOLC1, ATOH7, CD80, LAMB3, TGM6, SMIM23, VSIG10L2, BTNL3, SHCBP1L, AZGP1, TINAG, PDZRN4, ELFN2, MSTN, GOLGA4, AKAIN1, NANOGNB, UNC45A, HLA-DMB, WT1, HRH1,
SLC22A7, FRMD6, JMJD8, SEC14L3, CNGB1, NNMT, PCDHGB5, DUOX2, SCGB1A1, CCDC38, MEGF10-DT, TMCO6, SLC38A8, CFB, BCKDHA, ASB4, NANOS3, WDR12, STOML3, PLA1A, HEPACAM, CRTAM, METAP2, SCN10A, CALML5,
SRPK3, IGFLR1, CEACAM21, FAM90A11, SNAP47, HLX, NCBP2L, SPTBN5, SLC2A1, GJA10, NEIL3, FGR, GMFG, HHLA2, NPFF, NHERF4, UGT1A9, PCARE, SFT2D2, SDSL, PRR4, DYNAP, CHPF, TMEM72, ASCL2,
TEKTL1, ALDH18A1, ZNF582, DKK1, EIF3CL, SLC6A17, FNDC7, CYGB, DMRTB1, PCDHB10, UBAP2, LAPTM5, CYP2A13, AMER2, MMP20, SLC6A2, TBC1D21, IDO2, ASTL, NPIPB8, DENND10, NUTM2G, NISCH, RNF222, CD48,
PATE4, RAB7B, ARMC12, SOWAHA, CPEB2, RHEX, OR8D4, CLEC19A, TEX38, FHL2, ENTHD1, FGF16, C2CD4A, NXF2B, ZBED6, PCDHGA7, TUBGCP3, SPTA1, ZNF615, PRICKLE4, CFAP299, C10orf67, SEMA3G, CYP2C9, ORC4,
TANGO6, BTNL9, OOSP1, EMSY, RORB, UPK3B, NPIPA8, AMER3, MBOAT4, TBC1D28, NHERF1, CAPG, CEACAM8, MS4A5, GRAPL, ADAMTSL2, ABCA4, SOFU1, H2AJ, LAX1, MYO16, B3GNT8, LIPJ, LOC124901449, ART3,
EPHA8, ABCG5, MAPK11, ENDOU, GCSAML, OR7D2, KCTD9, PRDM13, FCRL2, OR13A1, TTC36, SLC2A2, MC5R, SOCS2, SPEF2, GFER, POPDC2, F13B, OR51S1, ARSF, CD27, EIF3H, MISP, PCDHA2, TBX5,
MINAR1, CFAP45, TMPRSS12, TRPM1, CPLX3, WWP1, ZMYM5, PLA2G12B, EGR2, LY6H, TERB2, KCNH3, ALOX5AP, C1QL4, SYPL2, DGAT2, LRP3, CCL15, TMIGD2, GLI4, ADCY4, SERPINB3
